Gene list: CPC014 MCF7 24H-BRD-U00779237-10.0
Species: Homo sapiens
Database: Enrichr library LINCS L1000 Chem Pert
Set type: genes differentially expressed after treatment with a drug or compound
Resource: https://clue.io/

Up-regulated or higher (146):
- AAK1 (AP2 associated kinase 1)
- ABCD3 (ATP binding cassette subfamily D member 3)
- ACAA2 (acetyl-CoA acyltransferase 2)
- ACAD8 (acyl-CoA dehydrogenase family member 8)
- ADAM17 (ADAM metallopeptidase domain 17)
- ADCY9 (adenylate cyclase 9)
- ADGRE5 (adhesion G protein-coupled receptor E5)
- AGER (advanced glycosylation end-product specific receptor)
- AHCYL2 (adenosylhomocysteinase like 2)
- AKAP13 (A-kinase anchoring protein 13)
- APOA1 (apolipoprotein A1)
- ARHGAP19 (Rho GTPase activating protein 19)
- ARHGAP22 (Rho GTPase activating protein 22)
- ASAP2 (ArfGAP with SH3 domain, ankyrin repeat and PH domain 2)
- ATOSB (atos homolog B)
- ATP6V0E1 (ATPase H+ transporting V0 subunit e1)
- BBIP1 (BBSome interacting protein 1)
- BCL6 (BCL6 transcription repressor)
- BDH2 (3-hydroxybutyrate dehydrogenase 2)
- BRD4 (bromodomain containing 4)
- CACNA1I (calcium voltage-gated channel subunit alpha1 I)
- CCL17 (C-C motif chemokine ligand 17)
- CD164 (CD164 molecule)
- CD84 (CD84 molecule)
- CDK10 (cyclin dependent kinase 10)
- CEP68 (centrosomal protein 68)
- CHD8 (chromodomain helicase DNA binding protein 8)
- CLEC7A (C-type lectin domain containing 7A)
- CLU (clusterin)
- CNOT6 (CCR4-NOT transcription complex subunit 6)
- COCH (cochlin)
- COG2 (component of oligomeric golgi complex 2)
- COPS7B (COP9 signalosome subunit 7B)
- COPS8 (COP9 signalosome subunit 8)
- COPZ1 (coat protein complex I subunit zeta 1)
- CRIPT (CXXC repeat containing interactor of PDZ3 domain)
- CTBP2 (C-terminal binding protein 2)
- CXCR5 (C-X-C motif chemokine receptor 5)
- CYP1A2 (cytochrome P450 family 1 subfamily A member 2)
- DICER1 (dicer 1, ribonuclease III)
- DKFZP434A062 (uncharacterized LOC26102)
- DTNA (dystrobrevin alpha)
- DTX2 (deltex E3 ubiquitin ligase 2)
- DYRK2 (dual specificity tyrosine phosphorylation regulated kinase 2)
- EAF2 (ELL associated factor 2)
- ECEL1 (endothelin converting enzyme like 1)
- EIF5A (eukaryotic translation initiation factor 5A)
- ENDOU (endonuclease, poly(U) specific)
- ENSA (endosulfine alpha)
- ESF1 (ESF1 nucleolar pre-rRNA processing protein)
- F3 (coagulation factor III, tissue factor)
- FGFR3 (fibroblast growth factor receptor 3)
- GAL (galanin and GMAP prepropeptide)
- GZMK (granzyme K)
- H2BC8 (H2B clustered histone 8)
- HAVCR1 (hepatitis A virus cellular receptor 1)
- HAX1 (HCLS1 associated protein X-1)
- HBB (hemoglobin subunit beta)
- HHLA1 (HHLA1 neighbor of OC90)
- HTR3A (5-hydroxytryptamine receptor 3A)
- HUNK (hormonally up-regulated Neu-associated kinase)
- HUS1 (HUS1 checkpoint clamp component)
- ID4 (inhibitor of DNA binding 4)
- IDH3B (isocitrate dehydrogenase (NAD(+)) 3 non-catalytic subunit beta)
- IDH3G (isocitrate dehydrogenase (NAD(+)) 3 non-catalytic subunit gamma)
- IFNA14 (interferon alpha 14)
- IFNA16 (interferon alpha 16)
- IFNW1 (interferon omega 1)
- IFT122 (intraflagellar transport 122)
- IGF2R (insulin like growth factor 2 receptor)
- IGFALS (insulin like growth factor binding protein acid labile subunit)
- IL22RA1 (interleukin 22 receptor subunit alpha 1)
- IMPG1 (interphotoreceptor matrix proteoglycan 1)
- INF2 (inverted formin 2)
- INPP5D (inositol polyphosphate-5-phosphatase D)
- ITCH (itchy E3 ubiquitin protein ligase)
- ITGB3 (integrin subunit beta 3)
- ITGB4 (integrin subunit beta 4)
- KCNA10 (potassium voltage-gated channel subfamily A member 10)
- KCNA2 (potassium voltage-gated channel subfamily A member 2)
- KCNA3 (potassium voltage-gated channel subfamily A member 3)
- KDELR2 (KDEL endoplasmic reticulum protein retention receptor 2)
- KDM4A (lysine demethylase 4A)
- KDM4C (lysine demethylase 4C)
- KNL1 (kinetochore scaffold 1)
- KRT31 (keratin 31)
- LDLRAP1 (low density lipoprotein receptor adaptor protein 1)
- LGR4 (leucine rich repeat containing G protein-coupled receptor 4)
- LOX (lysyl oxidase)
- LST1 (leukocyte specific transcript 1)
- MAP2K2 (mitogen-activated protein kinase kinase 2)
- MAP4K5 (mitogen-activated protein kinase kinase kinase kinase 5)
- MAPRE3 (microtubule associated protein RP/EB family member 3)
- MEIS3P1 (Meis homeobox 3 pseudogene 1)
- MIA2 (MIA SH3 domain ER export factor 2)
- MPP3 (MAGUK p55 scaffold protein 3)
- MTCL1 (microtubule crosslinking factor 1)
- MVB12B (multivesicular body subunit 12B)
- NBR1 (NBR1 autophagy cargo receptor)
- NCR3 (natural cytotoxicity triggering receptor 3)
- NEU2 (neuraminidase 2)
- NOS2 (nitric oxide synthase 2)
- NPAS1 (neuronal PAS domain protein 1)
- NPR2 (natriuretic peptide receptor 2)
- NQO2 (N-ribosyldihydronicotinamide:quinone dehydrogenase 2)
- NR4A3 (nuclear receptor subfamily 4 group A member 3)
- NRP1 (neuropilin 1)
- NRSN2 (neurensin 2)
- NRTN (neurturin)
- NTRK2 (neurotrophic receptor tyrosine kinase 2)
- OPRPN (opiorphin prepropeptide)
- P2RY2 (purinergic receptor P2Y2)
- PCMT1 (protein-L-isoaspartate (D-aspartate) O-methyltransferase)
- PMEPA1 (prostate transmembrane protein, androgen induced 1)
- PNOC (prepronociceptin)
- PPAN (peter pan homolog)
- PPFIBP2 (PPFIB scaffold protein 2)
- PPIA (peptidylprolyl isomerase A)
- PPP1R13L (protein phosphatase 1 regulatory subunit 13 like)
- PPP1R9A (protein phosphatase 1 regulatory subunit 9A)
- PPP2R5D (protein phosphatase 2 regulatory subunit B'delta)
- PPP6R1 (protein phosphatase 6 regulatory subunit 1)
- PRDM5 (PR/SET domain 5)
- PRPF18 (pre-mRNA processing factor 18)
- PRPSAP2 (phosphoribosyl pyrophosphate synthetase associated protein 2)
- PRR16 (proline rich 16)
- PTMA (prothymosin alpha)
- PTPN21 (protein tyrosine phosphatase non-receptor type 21)
- PTPRC (protein tyrosine phosphatase receptor type C)
- RAB3GAP2 (RAB3 GTPase activating non-catalytic protein subunit 2)
- RADX (RPA1 related single stranded DNA binding protein, X-linked)
- RASGRP2 (RAS guanyl releasing protein 2)
- RENBP (renin binding protein)
- SHTN1 (shootin 1)
- SMYD3 (SET and MYND domain containing 3)
- SYNRG (synergin gamma)
- TADA3 (transcriptional adaptor 3)
- TALDO1 (transaldolase 1)
- TANC2 (tetratricopeptide repeat, ankyrin repeat and coiled-coil containing 2)
- TBC1D1 (TBC1 domain family member 1)
- TEAD3 (TEA domain transcription factor 3)
- ULK2 (unc-51 like autophagy activating kinase 2)
- WFDC8 (WAP four-disulfide core domain 8)
- ZBTB24 (zinc finger and BTB domain containing 24)
- ZKSCAN4 (zinc finger with KRAB and SCAN domains 4)
- ZWILCH (zwilch kinetochore protein)

Down-regulated or lower (140):
- CPSF1 (cleavage and polyadenylation specific factor 1)
- CALM3 (calmodulin 3)
- CD4 (CD4 molecule)
- HROB (homologous recombination factor with OB-fold)
- IFNA2 (interferon alpha 2)
- IPO13 (importin 13)
- GPR37L1 (G protein-coupled receptor 37 like 1)
- ARID4B (AT-rich interaction domain 4B)
- EDNRB (endothelin receptor type B)
- FOXN1 (forkhead box N1)
- TMEM97 (transmembrane protein 97)
- ALDOC (aldolase, fructose-bisphosphate C)
- DNAJA3 (DnaJ heat shock protein family (Hsp40) member A3)
- TMCO1 (transmembrane and coiled-coil domains 1)
- LIPA (lipase A, lysosomal acid type)
- NNT (nicotinamide nucleotide transhydrogenase)
- DDX19A (DEAD-box helicase 19A)
- AGRP (agouti related neuropeptide)
- DNAI2 (dynein axonemal intermediate chain 2)
- ARRB2 (arrestin beta 2)
- GALNT11 (polypeptide N-acetylgalactosaminyltransferase 11)
- BTG3 (BTG anti-proliferation factor 3)
- COPB2 (coat protein complex I subunit beta 2)
- GGTLC2 (gamma-glutamyltransferase light chain 2)
- PLOD3 (procollagen-lysine,2-oxoglutarate 5-dioxygenase 3)
- ISOC1 (isochorismatase domain containing 1)
- CCND3 (cyclin D3)
- DEGS1 (delta 4-desaturase, sphingolipid 1)
- GBE1 (1,4-alpha-glucan branching enzyme 1)
- EEF1D (eukaryotic translation elongation factor 1 delta)
- ARHGAP32 (Rho GTPase activating protein 32)
- GNPDA1 (glucosamine-6-phosphate deaminase 1)
- ASB1 (ankyrin repeat and SOCS box containing 1)
- USP14 (ubiquitin specific peptidase 14)
- CHD3 (chromodomain helicase DNA binding protein 3)
- ATP6V1D (ATPase H+ transporting V1 subunit D)
- CCT8 (chaperonin containing TCP1 subunit 8)
- HADHA (hydroxyacyl-CoA dehydrogenase trifunctional multienzyme complex subunit alpha)
- JADE2 (jade family PHD finger 2)
- CCNT2 (cyclin T2)
- DNALI1 (dynein axonemal light intermediate chain 1)
- DNAH17 (dynein axonemal heavy chain 17)
- ADAM10 (ADAM metallopeptidase domain 10)
- ARG2 (arginase 2)
- DNAH3 (dynein axonemal heavy chain 3)
- ADGRG3 (adhesion G protein-coupled receptor G3)
- AGK (acylglycerol kinase)
- EML3 (EMAP like 3)
- TIMP2 (TIMP metallopeptidase inhibitor 2)
- HPRT1 (hypoxanthine phosphoribosyltransferase 1)
- HLTF (helicase like transcription factor)
- GALNT2 (polypeptide N-acetylgalactosaminyltransferase 2)
- GPR161 (G protein-coupled receptor 161)
- GTF3C2 (general transcription factor IIIC subunit 2)
- DSP (desmoplakin)
- FTCD (formimidoyltransferase cyclodeaminase)
- ELF5 (E74 like ETS transcription factor 5)
- APBB2 (amyloid beta precursor protein binding family B member 2)
- BABAM2 (BRISC and BRCA1 A complex member 2)
- CCHCR1 (coiled-coil alpha-helical rod protein 1)
- AURKA (aurora kinase A)
- DBP (D-box binding PAR bZIP transcription factor)
- CAT (catalase)
- GPD2 (glycerol-3-phosphate dehydrogenase 2)
- FKBP4 (FKBP prolyl isomerase 4)
- DENND3 (DENN domain containing 3)
- ASIC3 (acid sensing ion channel subunit 3)
- GFER (growth factor, augmenter of liver regeneration)
- BAD (BCL2 associated agonist of cell death)
- ARAP2 (ArfGAP with RhoGAP domain, ankyrin repeat and PH domain 2)
- ACAT1 (acetyl-CoA acetyltransferase 1)
- ARPC2 (actin related protein 2/3 complex subunit 2)
- C2CD2 (C2 calcium dependent domain containing 2)
- PRDX6 (peroxiredoxin 6)
- BTG1 (BTG anti-proliferation factor 1)
- ATP2C1 (ATPase secretory pathway Ca2+ transporting 1)
- MYL9 (myosin light chain 9)
- CROCC (ciliary rootlet coiled-coil, rootletin)
- CD6 (CD6 molecule)
- CALML5 (calmodulin like 5)
- HAND2 (heart and neural crest derivatives expressed 2)
- ASMT (acetylserotonin O-methyltransferase)
- ELK4 (ETS transcription factor ELK4)
- COL19A1 (collagen type XIX alpha 1 chain)
- POP4 (POP4 ribonuclease P/MRP subunit)
- CD86 (CD86 molecule)
- CEP112 (centrosomal protein 112)
- OXA1L (OXA1L mitochondrial inner membrane insertase)
- GFI1B (growth factor independent 1B transcriptional repressor)
- HEBP1 (heme binding protein 1)
- PHGDH (phosphoglycerate dehydrogenase)
- ARIH2 (ariadne RBR E3 ubiquitin protein ligase 2)
- CDON (cell adhesion associated, oncogene regulated)
- JMJD6 (jumonji domain containing 6, arginine demethylase and lysine hydroxylase)
- MAP2K5 (mitogen-activated protein kinase kinase 5)
- CLCN7 (Cl-/H+ antiporter 7)
- GNG11 (G protein subunit gamma 11)
- SORBS3 (sorbin and SH3 domain containing 3)
- FBRS (fibrosin)
- NUSAP1 (nucleolar and spindle associated protein 1)
- CDK9 (cyclin dependent kinase 9)
- BAZ2A (bromodomain adjacent to zinc finger domain 2A)
- ZC2HC1C (zinc finger C2HC-type containing 1C)
- CENPM (centromere protein M)
- CCL5 (C-C motif chemokine ligand 5)
- FLNB (filamin B)
- ANKRD10 (ankyrin repeat domain 10)
- STAT5B (signal transducer and activator of transcription 5B)
- CASP3 (caspase 3)
- AMDHD2 (amidohydrolase domain containing 2)
- CYP20A1 (cytochrome P450 family 20 subfamily A member 1)
- CNOT4 (CCR4-NOT transcription complex subunit 4)
- ARL6IP4 (ARF like GTPase 6 interacting protein 4)
- ADCK2 (aarF domain containing kinase 2)
- DAXX (death domain associated protein)
- ANKRD36BP2 (ankyrin repeat domain 36B pseudogene 2)
- RAB3GAP1 (RAB3 GTPase activating protein catalytic subunit 1)
- INPP1 (inositol polyphosphate-1-phosphatase)
- FAM186A (family with sequence similarity 186 member A)
- RALA (RAS like proto-oncogene A)
- CENPN (centromere protein N)
- ABCG1 (ATP binding cassette subfamily G member 1)
- FGFR2 (fibroblast growth factor receptor 2)
- BECN1 (beclin 1)
- ERAP1 (endoplasmic reticulum aminopeptidase 1)
- SCP2 (sterol carrier protein 2)
- ATG9A (autophagy related 9A)
- HIKESHI (heat shock protein nuclear import factor hikeshi)
- CREB3L1 (cAMP responsive element binding protein 3 like 1)
- HTATSF1 (HIV-1 Tat specific factor 1)
- MNAT1 (MNAT1 component of CDK activating kinase)
- FOXC2 (forkhead box C2)
- ZNF586 (zinc finger protein 586)
- CTSF (cathepsin F)
- CD3G (CD3 gamma subunit of T-cell receptor complex)
- FAM193A (family with sequence similarity 193 member A)
- HADHB (hydroxyacyl-CoA dehydrogenase trifunctional multienzyme complex subunit beta)
- FOXA2 (forkhead box A2)
- CHMP6 (charged multivesicular body protein 6)
- DYNLL1 (dynein light chain LC8-type 1)
